Organism: Mus musculus
Source: Enrichr library HDSigDB Mouse 2021
Set type: gene signatures collected for Huntington's disease research
Resource: https://www.hdinhd.org/

Genes (249):
A1cf, Abhd4, Ackr5, Acrv1, Adamts9, Adap1, Adtrp, Agpat2, Akirin2, Alpi, Als2cl, Ankrd13d, Ap3s2, Apbb3, Arfrp1, Arhgef16, Arl4d, Armcx6, Art1, Avpi1, Avpr1a, Bccip, Bmp15, Bub3, C1ql1,
Cacng4, Catsperz, Cbx1, Cd33, Cd40, Cd80, Cd84, Ceacam2, Cebpz, Cep43, Cfl1, Chchd2l2, Chrna9, Chrne, Chst4, Cib1, Cilp, Cnmd, Cnr2, Col11a2, Cox10, Cpn1, Cpsf7, Csl, Csn2,
Cyb561, Dap3, Dct, Ddx11, Dennd1c, Depdc5, Dhx32, Dmwd, Dnpep, Dolpp1, Drd5, Dtnb, Dusp13, Edar, Elac2, Eps15l1, Eral1, Etnk2, Fancc, Fancf, Fastkd3, Fbxo11, Fbxw11, Fgf4, Fgr,
Ficd, Fkbp3, Fmo2, Fmo4, Fxyd3, G6pc2, Gabrr1, Gak, Ggt1, Gimap3, Glyat, Gmppa, Gnao1, Gpr12, Grpr, Gsk3a, Gsta13, Haus5, Hdac6, Hgh1, Hoxa6, Hoxb5, Hoxb6, Hsf2bp, Hspb6,
Htr1f, Htr3a, Ifna14, Ighmbp2, Ikbkg, Il12b, Il17rc, Il1rapl2, Il2rg, Ints5, Itpkc, Jak3, Kcnh2, Kcnj15, Kcnmb1, Kdm6b, Klk13, Klk1b3, Klrg1, Krt2, Lama4, Lgals9, Limd1, Lims2, Lman2l,
Lmf2, Lpar3, Lyrm2, Mapkapk5, Mfn2, Mid2, Mier2, Mlph, Mmp14, Mnat1, Msra, Mtss2, Muc3a, Mvk, Myo15b, Myo1c, Myo5c, Naa60, Naga, Neurod2, Noct, Nol8, Nppa, Oard1, Ogfod2,
Oprm1, Os9, P2ry4, Pappa2, Pax8, Pdgfb, Pdpk1, Per1, Pex16, Pgap3, Pglyrp4, Piwil2, Pla2g6, Plekhm2, Plscr3, Ppm1f, Ppp1r13l, Ppp1r14d, Ppp1r3e, Ppp2r3c, Ppp2r5d, Prf1, Prkaca, Prkd2, Prl,
Prodh2, Pxmp4, R3hdm4, Rabep2, Ramp3, Rassf7, Rbms3, Rexo4, Rin3, Ripor1, Rnf122, Rpa1, Rpgrip1, Rprd2, Rps6ka6, Rufy3, Sash3, Scn10a, Sema3f, Sema4g, Sfn, Sftpb, Siah2, Sirt3, Slc12a7,
Slc17a9, Slc1a7, Slc20a2, Slc28a3, Slc2a1, Slc2a9, Slc7a9, Sox15, Sprr1a, Sprr1b, Srp19, Strada, Szrd1, Taf4b, Tbc1d13, Tbc1d9b, Tbl1xr1, Tctn3, Tmem161a, Tmem222, Tmem92, Tmprss15, Tnfrsf25, Trappc9, Trex1,
Trim10, Trim14, Trip10, Trmt11, Tubgcp5, Ube2c, Ube2z, Uqcrb, Utp3, Vipas39, Vps26c, Wdtc1, Whr1, Wnt6, Wrap53, Xdh, Xpo6, Zbtb48, Zc3h3, Zdhhc7, Zfand3, Zmiz2, Zrsr2-ps1, Zw10

Set: Coexpressed Gene Module M15 From Human Brain PMID20616000
Study: PMID:20616000
